Gene list: Paclitaxel_MIA PaCa-2
Species: Homo sapiens
Database: Harmonizome dataset Tahoe Therapeutics Tahoe 100M Perturbation Atlas
Description: Paclitaxel perturbation in MIA PaCa-2 cell line (Tahoe Therapeutics)
Set type: drug perturbation
Association: gene-drug perturbation associations by differential expression of gene following drug perturbation
Measurement: gene expression by RNA-seq

Increased expression (100):
GAPDH, VIM, HSP90B1, SCD, HSPA5, TXNRD1, EEF2, GPRC5A, AHNAK, SOD2, SEMA3C, FTL, PABPC1, ZFP36L1, WARS1, CANX, P4HA1, EEF1A1, ANXA1, EPHA4, TTC3, EIF1, SFTPA2, COL5A2, EGFR,
RPS8, RPS6, BIRC3, LDHA, ENO2, MB21D2, EREG, RPL12, MBNL2, GOLGA4, IFIT2, RPL4, GARS1, IGF2BP2, STXBP5, SPAG9, PLK2, HDLBP, SLC38A2, RPS13, CALR, MAP1LC3B, RACK1, ERO1A, RPL35A,
NPM1, RPS23, EZR, GOLGB1, JMJD1C, RPS3, FTH1, KMT2C, RPL5, RCAN1, POTEF, KLHL24, RPL19, ENO1, HSP90AB1, LYST, PTP4A2, UBC, PTMA, EPRS1, TNFRSF10B, APOLD1, CLTC, CLIP1, ARL6IP1,
HOOK2, RPS27A, AKAP9, TRIP12, IARS1, SEC31A, UAP1, BIRC2, RPS17, SQSTM1, TXNIP, SLC7A11, HIF1A, MT1E, RPS16, NAMPT, KTN1, EIF2S2, RPL31, HDAC9, SEC63, RPLP0, MTDH, RAB1A, PGK1

Decreased expression (100):
IMMP2L, IL1RAPL1, PSD3, FMNL2, GBE1, RAD51B, CADM2, PDE10A, CD44, ZDHHC14, CAPRIN2, PRELID2, SDK1, AGAP1, SEMA3A, TP63, NPAS2, HSP90AA1, HIVEP3, PTK2, NFAT5, SLC4A7, NT5E, NEK10, RASSF8,
DPH6, EXOC4, BCAR3, LOXL2, THSD4, EHBP1, RTTN, CFAP299, CMIP, VCL, ADARB1, BCKDHB, DENND1A, PYGL, DIAPH3, NHSL1, TTC28, CEP128, SMURF1, SRGAP1, PIAS2, POLA1, MGAT5, TSC22D1, DOCK1,
RNF213, TBC1D22A, GNGT1, PTPN12, CDK6, DOCK11, NSD2, TMSB4X, PRKCE, MACF1, RFC3, HPCAL1, CSMD3, FLNB, RAB7A, HLA-B, SLC25A37, SMAD3, ECE1, DNER, RBM39, HELLS, BRIP1, FANCB, NF1,
LPP, ANKRD12, FHIT, BIRC6, NEBL, NEDD4L, EIF4G3, ZMIZ1, DPYSL2, DHRSX, STK17A, TGM2, ACBD6, PRG2, KCNMA1, RIGI, SRPK2, DDX17, IGF1R, TAS2R14, RERE, COL6A3, UHRF2, PRRC2B, SMYD3
